# CPC006 A375 6H-mk-0591-80.0

Organism: Homo sapiens
Source: Enrichr library LINCS L1000 Chem Pert
Set type: genes differentially expressed after treatment with a drug or compound
Resource: https://clue.io/

Up-regulated or higher (16):
- ASRGL1 (asparaginase and isoaspartyl peptidase 1)
- ATP2B3 (ATPase plasma membrane Ca2+ transporting 3)
- C11orf71 (chromosome 11 open reading frame 71)
- C5 (complement C5)
- CCDC59 (coiled-coil domain containing 59)
- CCL25 (C-C motif chemokine ligand 25)
- CCR9 (C-C motif chemokine receptor 9)
- FUBP1 (far upstream element binding protein 1)
- IMPDH1 (inosine monophosphate dehydrogenase 1)
- ITGB4 (integrin subunit beta 4)
- LAMA4 (laminin subunit alpha 4)
- NOS3 (nitric oxide synthase 3)
- PRCP (prolylcarboxypeptidase)
- PTK2B (protein tyrosine kinase 2 beta)
- TCERG1 (transcription elongation regulator 1)
- UTP14A (UTP14A small subunit processome component)

Down-regulated or lower (4):
HROB, DAXX, TSPAN4, OXCT1
